Organism: Homo sapiens
Source: Enrichr library HDSigDB Human 2021
Set type: gene signatures collected for Huntington's disease research
Resource: https://www.hdinhd.org/

Genes (111):
ACAA1, ADRA2B, AHRR, AMN, APLNR, ARHGEF16, ARRDC2, BAIAP3, BST2, BTD, CCND2, CDCA3, CEBPB, CENPP, CLEC12B, CNIH2, COL8A2, CRB2, CRB3, CSRP2, DLK2, DOK1, DOK3, DPY30, DUSP2,
DUSP28, DXO, EMX1, F11R, FDX1, FGD2, FLVCR2, FNDC8, FRAT1, FRAT2, GULOP, HBA1, HBA2, HDAC7, HDHD5, HELZ2, HEMK1, HMBS, HMGCS2, HOXA4, HOXB2, ID1, IFRD2, IGFBP2, IGSF9,
INAVA, KCNS2, LIN28A, LRRC46, LRRC73, LY6H, MESP2, MROH7, NFIL3, NGB, NIBAN3, NRADDP, NUP188, ORAI1, P3H1, PARVG, PDE4C, PKD2L2, PLD6, PLIN5, PRDX4, RAC3, RGS12, RHBDF2, RPRML,
RSAD2, RSPH9, SCARF1, SEBOX, SEMA3F, SERPINA3, SERPINA7, SH3TC1, SKOR1, SLAMF7, SLC37A1, SLC38A5, SMAGP, SMIM5, SOCS3, SORBS3, SPINT2, SRP54, STC1, SYT5, THBS3, THEMIS, TMEM120B, TMEM121, TMPRSS11D,
TOR4A, TRIM47, TRPV4, TYK2, UBE2L6, UNCX, USHBP1, VEGFC, VSTM2L, WDFY1, WNT5B

Gene set: Up-regulated Genes In Pons Of ATXN3 KO Mice GSE117605
Study: GSE117605
